# BAY1125976_NCI-H460

Organism: Homo sapiens
Source: Harmonizome dataset Tahoe Therapeutics Tahoe 100M Perturbation Atlas
Set type: drug perturbation
Association: gene-drug perturbation associations by differential expression of gene following drug perturbation
Measurement: gene expression by RNA-seq

BAY1125976 perturbation in NCI-H460 cell line (Tahoe Therapeutics)

Increased expression (100):
- HSP90AA1 (heat shock protein 90 alpha family class A member 1)
- VIM (vimentin)
- RPS6 (ribosomal protein S6)
- RPS12 (ribosomal protein S12)
- RPL37A (ribosomal protein L37a)
- ENO1 (enolase 1)
- RPL26 (ribosomal protein L26)
- RPL31 (ribosomal protein L31)
- HSP90AB1 (heat shock protein 90 alpha family class B member 1)
- RPS8 (ribosomal protein S8)
- HSP90B1 (heat shock protein 90 beta family member 1)
- RPS3 (ribosomal protein S3)
- RPS17 (ribosomal protein S17)
- RPS19 (ribosomal protein S19)
- RPS27 (ribosomal protein S27)
- RPL9 (ribosomal protein L9)
- RPLP1 (ribosomal protein lateral stalk subunit P1)
- MYH9 (myosin heavy chain 9)
- NAP1L1 (nucleosome assembly protein 1 like 1)
- RPL3 (ribosomal protein L3)
- RPL7A (ribosomal protein L7a)
- RPL23 (ribosomal protein L23)
- SH3KBP1 (SH3 domain containing kinase binding protein 1)
- TPM3 (tropomyosin 3)
- PTMA (prothymosin alpha)
- PPP1R15A (protein phosphatase 1 regulatory subunit 15A)
- PKM (pyruvate kinase M1/2)
- HNRNPA1 (heterogeneous nuclear ribonucleoprotein A1)
- TPT1 (tumor protein, translationally-controlled 1)
- NPM1 (nucleophosmin 1)
- RPL36A (ribosomal protein L36a)
- SRRM2 (serine/arginine repetitive matrix 2)
- BNIP3 (BCL2 interacting protein 3)
- RPS14 (ribosomal protein S14)
- MT2A (metallothionein 2A)
- LSAMP (limbic system associated membrane protein)
- COL5A2 (collagen type V alpha 2 chain)
- SET (SET nuclear proto-oncogene)
- EEF2 (eukaryotic translation elongation factor 2)
- RPL19 (ribosomal protein L19)
- P3H2 (prolyl 3-hydroxylase 2)
- RACK1 (receptor for activated C kinase 1)
- RPL35 (ribosomal protein L35)
- SPTBN1 (spectrin beta, non-erythrocytic 1)
- RPLP2 (ribosomal protein lateral stalk subunit P2)
- AKAP12 (A-kinase anchoring protein 12)
- EXT1 (exostosin glycosyltransferase 1)
- TPI1 (triosephosphate isomerase 1)
- RPL17-C18orf32 (RPL17-C18orf32 readthrough)
- RPL12 (ribosomal protein L12)
- DNAJC5 (DnaJ heat shock protein family (Hsp40) member C5)
- SQSTM1 (sequestosome 1)
- RPL36 (ribosomal protein L36)
- RPL27 (ribosomal protein L27)
- RPS15A (ribosomal protein S15a)
- RPS27A (ribosomal protein S27a)
- SOX4 (SRY-box transcription factor 4)
- RPL37 (ribosomal protein L37)
- RPL4 (ribosomal protein L4)
- SMOC1 (SPARC related modular calcium binding 1)
- KRT19 (keratin 19)
- CALM1 (calmodulin 1)
- RPL7 (ribosomal protein L7)
- EEF1G (eukaryotic translation elongation factor 1 gamma)
- RPS25 (ribosomal protein S25)
- DYNC1H1 (dynein cytoplasmic 1 heavy chain 1)
- DPP10 (dipeptidyl peptidase like 10)
- TNFAIP3 (TNF alpha induced protein 3)
- MAP7 (microtubule associated protein 7)
- NACA (nascent polypeptide associated complex subunit alpha)
- HSPA8 (heat shock protein family A (Hsp70) member 8)
- RPL13A (ribosomal protein L13a)
- RPS2 (ribosomal protein S2)
- RPL35A (ribosomal protein L35a)
- HNRNPA2B1 (heterogeneous nuclear ribonucleoprotein A2/B1)
- PITPNC1 (phosphatidylinositol transfer protein cytoplasmic 1)
- RPL18 (ribosomal protein L18)
- RPS29 (ribosomal protein S29)
- RPL34 (ribosomal protein L34)
- NFE2L1 (NFE2 like bZIP transcription factor 1)
- RPL5 (ribosomal protein L5)
- ANGPTL4 (angiopoietin like 4)
- PDIA3 (protein disulfide isomerase family A member 3)
- RPS4X (ribosomal protein S4 X-linked)
- EEF1B2 (eukaryotic translation elongation factor 1 beta 2)
- PRKN (parkin RBR E3 ubiquitin protein ligase)
- ATP2B1 (ATPase plasma membrane Ca2+ transporting 1)
- EIF3A (eukaryotic translation initiation factor 3 subunit A)
- EEF1A1 (eukaryotic translation elongation factor 1 alpha 1)
- RPL21 (ribosomal protein L21)
- GOLGB1 (golgin B1)
- ATRX (ATRX chromatin remodeler)
- LOC102724023 (glutamine amidotransferase class 1 domain containing 3B)
- NRXN3 (neurexin 3)
- RAB3B (RAB3B, member RAS oncogene family)
- PDLIM5 (PDZ and LIM domain 5)
- HSPD1 (heat shock protein family D (Hsp60) member 1)
- MSN (moesin)
- CREB3L2 (cAMP responsive element binding protein 3 like 2)
- FAM107B (family with sequence similarity 107 member B)

Decreased expression (100):
GAPDH, HSPA5, EFNA5, NAMPT, FN1, ELL2, GDA, TM4SF1, TFPI2, CD55, CXCL8, RASSF8, SPAG9, CDH11, IGFBP3, LIMCH1, OGA, TRIO, PLCB1, RTN4, ADAMTS6, NPAS2, RBM39, BIRC6, ERO1A,
NEK7, SPOCK1, TXNRD1, AGFG1, ZC3HAV1, PDE10A, PUM2, RBPJ, MKLN1, CRIM1, PDE4D, MAP3K2, SEMA3A, TAF1D, KMT2C, WDR45B, SRGAP1, GNAS, COL4A5, USP3, SRPK2, CNOT2, TRA2A, POLR2A, SOD2,
KDM3A, SMYD3, AKT3, PTPN12, OSMR, ADGRD1, EPB41L3, NF1, NALF1, MARCHF6, RBMS3, PSMD14, LAMA1, RICTOR, TFPI, SCD, CSGALNACT1, FNDC3B, RAB1A, DDX3Y, TENT5A, GPRC5A, FTH1, NUP58, MDM2,
HELZ, WAC, BRWD3, GOLGA4, TGFBI, DOCK4, HIF1A, NUFIP2, BTAF1, SLC7A11, AVL9, CYP1B1, COL4A6, NCOA7, NRCAM, IGF2BP3, RAB3GAP1, B4GALT5, PDGFA, GARS1, CDC73, FAM13A, OLA1, RUNX1, RAP1B
